Gene list: CPC018 NPC 24H-ly 303511-10.0
Species: Homo sapiens
Database: Enrichr library LINCS L1000 Chem Pert
Set type: genes differentially expressed after treatment with a drug or compound
Resource: https://clue.io/

Up-regulated or higher (49):
- NPR2 (natriuretic peptide receptor 2)
- BTN3A3 (butyrophilin subfamily 3 member A3)
- PRKCI (protein kinase C iota)
- BCLAF1 (BCL2 associated transcription factor 1)
- KNOP1 (lysine rich nucleolar protein 1)
- H2BC8 (H2B clustered histone 8)
- ITGB6 (integrin subunit beta 6)
- CDHR1 (cadherin related family member 1)
- ZNF132 (zinc finger protein 132)
- HFE (homeostatic iron regulator)
- SLC3A2 (solute carrier family 3 member 2)
- ATP2B3 (ATPase plasma membrane Ca2+ transporting 3)
- ARFGEF1 (ARF guanine nucleotide exchange factor 1)
- BCAR3 (BCAR3 adaptor protein, NSP family member)
- FOXC2 (forkhead box C2)
- CAPN10 (calpain 10)
- ADCY9 (adenylate cyclase 9)
- ITGB5 (integrin subunit beta 5)
- LPAR2 (lysophosphatidic acid receptor 2)
- EYA2 (EYA transcriptional coactivator and phosphatase 2)
- IFNGR1 (interferon gamma receptor 1)
- CEP104 (centrosomal protein 104)
- DPY19L2P2 (DPY19L2 pseudogene 2)
- MBNL1 (muscleblind like splicing regulator 1)
- ERLIN1 (ER lipid raft associated 1)
- ITGA2B (integrin subunit alpha 2b)
- TNFRSF25 (TNF receptor superfamily member 25)
- ARHGEF16 (Rho guanine nucleotide exchange factor 16)
- DOCK6 (dedicator of cytokinesis 6)
- AKAP13 (A-kinase anchoring protein 13)
- RRP8 (ribosomal RNA processing 8)
- UTP14A (UTP14A small subunit processome component)
- OGFRL1 (opioid growth factor receptor like 1)
- TARBP1 (tRNA guanosine 2 -O-methyltransferase TARBP1)
- RBM15B (RNA binding motif protein 15B)
- AGK (acylglycerol kinase)
- ATP2C1 (ATPase secretory pathway Ca2+ transporting 1)
- PNP (purine nucleoside phosphorylase)
- ADH5 (alcohol dehydrogenase 5 (class III), chi polypeptide)
- CTRB2 (chymotrypsinogen B2)
- ID4 (inhibitor of DNA binding 4)
- ASRGL1 (asparaginase and isoaspartyl peptidase 1)
- RFX1 (regulatory factor X1)
- PPP2R5D (protein phosphatase 2 regulatory subunit B'delta)
- CAPN1 (calpain 1)
- ERAP1 (endoplasmic reticulum aminopeptidase 1)
- TRMT5 (tRNA methyltransferase 5)
- FTSJ1 (FtsJ RNA 2'-O-methyltransferase 1)
- MCM3 (minichromosome maintenance complex component 3)

Down-regulated or lower (23):
ADCK2, ATP6V1D, ATP6V1E1, BDH2, BMP1, CETN3, CIAO3, CRB1, CYP1A1, DHRS2, EED, GMNN, INF2, MSH6, NR0B1, NRIP1, POP4, PTK2, REEP4, TGFBR2, ZNF83, ZNF862, ZSCAN5A
